# benzonatate-6334

Organism: Homo sapiens
Source: Harmonizome dataset CMAP Signatures of Differentially Expressed Genes for Small Molecules
Set type: small molecule perturbation
Association: gene-small molecule associations by differential expression of gene following small molecule perturbation
Measurement: gene expression by microarray

Increased expression (98):
ALDH1B1, ALDH4A1, ANKLE2, APOBEC3G, ARHGAP1, ATN1, BAIAP3, BTF3P11, BTG2, BTN3A2, CAMK4, CCPG1, CDC42EP1, CEMIP, CFAP69, COL11A2, CPNE7, DMBT1, DPY19L1, DST, EMP1, ENOX1, ENTPD4, FBXW10B, FN1,
GABBR1, GABPB1-IT1, GJA9, GPR27, GZMK, HLCS, HNMT, HOXA1, HOXC10, IFI44L, IFI6, IFNA14, IL6, KIF1A, KLF6, KNG1, LOX, LY96, LYPD3, LYRM9, MAK, MAP7, MED18, MINK1, MVK,
NEBL, NPAS2, NR5A2, NUP214, OSGIN2, PARM1, PDLIM7, PECAM1, PENK, PGLYRP4, PIK3IP1, PKNOX2, PLK3, PRDM1, PRF1, PTGIS, RIF1, RPS3A, RUNX1T1, SIDT2, SLC16A7, SLC48A1, SLCO2A1, SRRT, ST6GAL1,
SULT4A1, SYMPK, SYNGR3, SYNJ2, TGFB2, TGFBI, THBD, TMEM63A, TNFSF9, TRAF2, UBXN1, ULK2, UNC119, USB1, UTS2, VAC14, WDR1, XIAP, ZMIZ2, ZMYM2, ZNF140, ZNF446, ZNF783

Decreased expression (98):
SLC10A3, IRF9, DENND2B, HIRA, LRP5L, ZNF134, MCRS1, MOXD1, CRADD, LOC730101, HMOX1, TMEM8B, ABTB2, TNFSF13, MOSPD3, KIF13B, NECAP2, C1R, TMC5, MOB3B, SLC1A3, YIPF1, COG4, WNT7A, POMT2,
CCDC106, NHEJ1, ERF, ANKRD13C-DT, CCZ1B, CDKN2AIP, LMNB1, ZBTB48, CHAC1, TAGLN3, VPS35L, ZNF253, FOXC1, ULK1, PLEKHO2, SLC39A1, PLSCR4, CRISPLD2, FAIM, BAHD1, LRRC37A3, IL4R, SUGCT, ZNF112, ZXDC,
ZNF408, RNF19A, NPR3, CTAGE9, HLX, SLC3A1, GIT1, SERPINH1, LPAR6, TMEM209, CNTNAP1, CRYL1, ZFP36, IL17RA, ARL15, HOXB9, TMEM134, TSPAN15, THBS3, EPPK1, FEM1C, REEP4, IREB2, ASL, RHBDF2,
ZNF254, BIK, MICAL3, PRRG4, NID2, CHMP1A, CNNM4, ZNF862, SALL2, TESK2, GPS1, ALS2CL, TUBA3C, MPST, DRAM1, SPEG, PIGL, SLC25A40, RAB5B, PECR, PEX26, ZNF574, FUZ
